Gene set: CPC006 HCC515 6H-BRD-K43620258-80.0
Species: Homo sapiens
Database: Enrichr library LINCS L1000 Chem Pert
Set type: genes differentially expressed after treatment with a drug or compound
Resource: https://clue.io/

Up-regulated or higher (122):
- ABCA6 (ATP binding cassette subfamily A member 6)
- ACTG1 (actin gamma 1)
- ADH5 (alcohol dehydrogenase 5 (class III), chi polypeptide)
- AK2 (adenylate kinase 2)
- AKR1B1 (aldo-keto reductase family 1 member B)
- ALG8 (ALG8 alpha-1,3-glucosyltransferase)
- AMDHD2 (amidohydrolase domain containing 2)
- ANP32A (acidic nuclear phosphoprotein 32 family member A)
- AP2S1 (adaptor related protein complex 2 subunit sigma 1)
- APEH (acylaminoacyl-peptide hydrolase)
- APOE (apolipoprotein E)
- AQP1 (aquaporin 1 (Colton blood group))
- ARFGAP1 (ARF GTPase activating protein 1)
- ARID5A (AT-rich interaction domain 5A)
- ASRGL1 (asparaginase and isoaspartyl peptidase 1)
- ATP11A (ATPase phospholipid transporting 11A)
- ATP2B1 (ATPase plasma membrane Ca2+ transporting 1)
- ATP2C1 (ATPase secretory pathway Ca2+ transporting 1)
- ATXN10 (ataxin 10)
- ATXN7L1 (ataxin 7 like 1)
- BAHCC1 (BAH domain and coiled-coil containing 1)
- BCL2 (BCL2 apoptosis regulator)
- BCLAF1 (BCL2 associated transcription factor 1)
- BCR (BCR activator of RhoGEF and GTPase)
- BHLHE40 (basic helix-loop-helix family member e40)
- BTF3P11 (basic transcription factor 3 pseudogene 11)
- C2CD5 (C2 calcium dependent domain containing 5)
- C5 (complement C5)
- CA14 (carbonic anhydrase 14)
- CACNG4 (calcium voltage-gated channel auxiliary subunit gamma 4)
- CACNG5 (calcium voltage-gated channel auxiliary subunit gamma 5)
- CAPG (capping actin protein, gelsolin like)
- CARMIL1 (capping protein regulator and myosin 1 linker 1)
- CCDC86 (coiled-coil domain containing 86)
- CCL25 (C-C motif chemokine ligand 25)
- CCR9 (C-C motif chemokine receptor 9)
- CD244 (CD244 molecule)
- CDC40 (cell division cycle 40)
- CDH3 (cadherin 3)
- CDHR1 (cadherin related family member 1)
- CENPS (centromere protein S)
- CEP76 (centrosomal protein 76)
- CEP83 (centrosomal protein 83)
- CFH (complement factor H)
- CHRNA9 (cholinergic receptor nicotinic alpha 9 subunit)
- CHRNG (cholinergic receptor nicotinic gamma subunit)
- COL8A2 (collagen type VIII alpha 2 chain)
- COPS7A (COP9 signalosome subunit 7A)
- COPZ2 (coat protein complex I subunit zeta 2)
- CPD (carboxypeptidase D)
- CROCC (ciliary rootlet coiled-coil, rootletin)
- CTBP2 (C-terminal binding protein 2)
- CYLD (CYLD lysine 63 deubiquitinase)
- DBH (dopamine beta-hydroxylase)
- DBP (D-box binding PAR bZIP transcription factor)
- DCAF10 (DDB1 and CUL4 associated factor 10)
- DDB1 (damage specific DNA binding protein 1)
- DDX31 (DEAD-box helicase 31)
- DLEC1 (DLEC1 cilia and flagella associated protein)
- DRD2 (dopamine receptor D2)
- DYNC2LI1 (dynein cytoplasmic 2 light intermediate chain 1)
- EMC7 (ER membrane protein complex subunit 7)
- ENDOU (endonuclease, poly(U) specific)
- EPOR (erythropoietin receptor)
- ERLIN1 (ER lipid raft associated 1)
- ESR1 (estrogen receptor 1)
- EZH1 (enhancer of zeste 1 polycomb repressive complex 2 subunit)
- FAM149B1 (family with sequence similarity 149 member B1)
- FAM153A (family with sequence similarity 153 member A)
- FBXL12 (F-box and leucine rich repeat protein 12)
- FBXO9 (F-box protein 9)
- FERRY3 (FERRY endosomal RAB5 effector complex subunit 3)
- FOXRED2 (FAD dependent oxidoreductase domain containing 2)
- GPD2 (glycerol-3-phosphate dehydrogenase 2)
- GPR22 (G protein-coupled receptor 22)
- GRID2 (glutamate ionotropic receptor delta type subunit 2)
- GUF1 (GTP binding elongation factor GUF1)
- HEMK1 (HemK methyltransferase 1, mitochondrial release factors N(5)-glutamine)
- HNF4G (hepatocyte nuclear factor 4 gamma)
- HNRNPAB (heterogeneous nuclear ribonucleoprotein A/B)
- HNRNPR (heterogeneous nuclear ribonucleoprotein R)
- HOMER2 (homer scaffold protein 2)
- HSD17B11 (hydroxysteroid 17-beta dehydrogenase 11)
- IGHM (immunoglobulin heavy constant mu)
- ITGA4 (integrin subunit alpha 4)
- JPT2 (Jupiter microtubule associated homolog 2)
- JUN (Jun proto-oncogene, AP-1 transcription factor subunit)
- KIF5C (kinesin family member 5C)
- LAP3 (leucine aminopeptidase 3)
- LSM14A (LSM14A mRNA processing body assembly factor)
- MAIP1 (matrix AAA peptidase interacting protein 1)
- MARS1 (methionyl-tRNA synthetase 1)
- MNAT1 (MNAT1 component of CDK activating kinase)
- MTMR7 (myotubularin related protein 7)
- MVB12B (multivesicular body subunit 12B)
- NABP1 (nucleic acid binding protein 1)
- NALF1 (NALCN channel auxiliary factor 1)
- NCAPD2 (non-SMC condensin I complex subunit D2)
- NQO2 (N-ribosyldihydronicotinamide:quinone dehydrogenase 2)
- NSMAF (neutral sphingomyelinase activation associated factor)
- PHKB (phosphorylase kinase regulatory subunit beta)
- PLXDC1 (plexin domain containing 1)
- PLXNA1 (plexin A1)
- PPARG (peroxisome proliferator activated receptor gamma)
- PPP1R14B (protein phosphatase 1 regulatory inhibitor subunit 14B)
- PRDM10 (PR/SET domain 10)
- PRDM16 (PR/SET domain 16)
- PRKAG2 (protein kinase AMP-activated non-catalytic subunit gamma 2)
- PTK2B (protein tyrosine kinase 2 beta)
- RBM15B (RNA binding motif protein 15B)
- RPA2 (replication protein A2)
- SH3BP5 (SH3 domain binding protein 5)
- SLC27A3 (solute carrier family 27 member 3)
- SLC30A10 (solute carrier family 30 member 10)
- SPPL2B (signal peptide peptidase like 2B)
- STXBP2 (syntaxin binding protein 2)
- SYK (spleen associated tyrosine kinase)
- TCERG1 (transcription elongation regulator 1)
- TLE6 (TLE family member 6, subcortical maternal complex member)
- TRIM13 (tripartite motif containing 13)
- UBE2C (ubiquitin conjugating enzyme E2 C)
- UBQLN2 (ubiquilin 2)

Down-regulated or lower (41):
LINC01565 FLJ11292 CYP1A1 NRIP3 GUCY1A2 COX7C TIMCC BMAL1 NALF2 PCM1 LMF2 ACOX1 CRK FAT1 ATP8B2 HLA-DMA FAM135A AOAH POP4 PDE4DIP RPL39L ARL3 ASGR1 ALPL TUBB6
MAPKBP1 MELK IKBKE ATP6V0A2 APOA1 ATP5MJ CCL22 DUSP7 DPT COPB2 EPHB1 TP53BP1 CACNA1I CAPN1 EED DBR1
